CPC007 A549 6H-ncgc00183415-01-10.0
Homo sapiens, Enrichr library LINCS L1000 Chem Pert

Set type: genes differentially expressed after treatment with a drug or compound
Resource: https://clue.io/

Up-regulated or higher (31):
DYRK1B, ZXDC, CPN2, DKK3, HLA-DOA, AAGAB, CYP51A1, ATG9A, AKIRIN2-AS1, XBP1, KIF2C, MYL4, MAP2K3, AKR1A1, AMDHD2, ASS1, TBC1D9B, FGFR4, LHX2, NOLC1, MTMR1, ADAM28, ANKRA2, CACTIN, MLLT10,
HEMK1, NALF2, CREB3L1, C1orf35, MVB12B, CEP135

Down-regulated or lower (43):
AGBL3, ANK2, APLNR, APMAP, ASMT, ASMTL, AURKA, BTF3P11, CASP10, CDC14B, CDK6, COQ8A, CYLD, CYP2R1, DICER1, DNAJC9, FZD2, GCAT, GLO1, GULP1, GYG2, HLA-DRA, HSPH1, IGF2R, IL25,
KPNA6, MELK, NMT1, NPEPL1, PLPBP, PPFIBP2, PPIA, PPP2R3C, PSMB10, RAB11B, RANBP9, REEP4, RENBP, SOX11, TJP3, WNT7A, WSB2, YWHAQ
